# Sulfisoxazole_HepG2/C3A

Organism: Homo sapiens
Source: Harmonizome dataset Tahoe Therapeutics Tahoe 100M Perturbation Atlas
Set type: drug perturbation
Association: gene-drug perturbation associations by differential expression of gene following drug perturbation
Measurement: gene expression by RNA-seq

Sulfisoxazole perturbation in HepG2/C3A cell line (Tahoe Therapeutics)

Increased expression (100):
- AKAP12 (A-kinase anchoring protein 12)
- DSPP (dentin sialophosphoprotein)
- PLOD2 (procollagen-lysine,2-oxoglutarate 5-dioxygenase 2)
- MT2A (metallothionein 2A)
- SAMD4A (sterile alpha motif domain containing 4A)
- GBE1 (1,4-alpha-glucan branching enzyme 1)
- SVIL (supervillin)
- PLCB1 (phospholipase C beta 1)
- HIVEP2 (HIVEP zinc finger 2)
- SPTBN1 (spectrin beta, non-erythrocytic 1)
- IGFBP1 (insulin like growth factor binding protein 1)
- ENO1 (enolase 1)
- ERRFI1 (ERBB receptor feedback inhibitor 1)
- CRIM1 (cysteine rich transmembrane BMP regulator 1)
- MACF1 (microtubule actin crosslinking factor 1)
- SERPINA3 (serpin family A member 3)
- FAM107B (family with sequence similarity 107 member B)
- ASPH (aspartate beta-hydroxylase)
- DCBLD2 (discoidin, CUB and LCCL domain containing 2)
- HSP90AB1 (heat shock protein 90 alpha family class B member 1)
- EXT1 (exostosin glycosyltransferase 1)
- FMNL2 (formin like 2)
- ABTB2 (ankyrin repeat and BTB domain containing 2)
- RPL4 (ribosomal protein L4)
- ERO1A (endoplasmic reticulum oxidoreductase 1 alpha)
- DST (dystonin)
- PDLIM5 (PDZ and LIM domain 5)
- STC2 (stanniocalcin 2)
- MYH9 (myosin heavy chain 9)
- AGAP1 (ArfGAP with GTPase domain, ankyrin repeat and PH domain 1)
- TNS1 (tensin 1)
- NDRG1 (N-myc downstream regulated 1)
- VEGFA (vascular endothelial growth factor A)
- KIF1B (kinesin family member 1B)
- APLP2 (amyloid beta precursor like protein 2)
- INTS6 (integrator complex subunit 6)
- FKTN (fukutin)
- SLC41A2 (solute carrier family 41 member 2)
- DHRS2 (dehydrogenase/reductase 2)
- FRMD5 (FERM domain containing 5)
- BNIP3L (BCL2 interacting protein 3 like)
- H1-0 (H1.0 linker histone)
- SORBS1 (sorbin and SH3 domain containing 1)
- DTNA (dystrobrevin alpha)
- CHST15 (carbohydrate sulfotransferase 15)
- RAD51B (RAD51 paralog B)
- KYNU (kynureninase)
- RPS18 (ribosomal protein S18)
- SERTAD2 (SERTA domain containing 2)
- ZNF292 (zinc finger protein 292)
- ATXN1 (ataxin 1)
- KIAA1217 (KIAA1217)
- TLE4 (TLE family member 4, transcriptional corepressor)
- BNIP3 (BCL2 interacting protein 3)
- MAGI2 (membrane associated guanylate kinase, WW and PDZ domain containing 2)
- KDM4B (lysine demethylase 4B)
- NEDD4L (NEDD4 like E3 ubiquitin protein ligase)
- SLC2A3 (solute carrier family 2 member 3)
- PFKFB3 (6-phosphofructo-2-kinase/fructose-2,6-biphosphatase 3)
- FOXP1 (forkhead box P1)
- PLEC (plectin)
- FERMT2 (FERM domain containing kindlin 2)
- OGA (O-GlcNAcase)
- ACSL5 (acyl-CoA synthetase long chain family member 5)
- LMO7 (LIM domain 7)
- ASAP1 (ArfGAP with SH3 domain, ankyrin repeat and PH domain 1)
- MARCKS (myristoylated alanine rich protein kinase C substrate)
- CAPRIN2 (caprin family member 2)
- P4HA1 (prolyl 4-hydroxylase subunit alpha 1)
- PITPNC1 (phosphatidylinositol transfer protein cytoplasmic 1)
- ANO6 (anoctamin 6)
- TMEM14B (transmembrane protein 14B)
- EZR (ezrin)
- NFE2L1 (NFE2 like bZIP transcription factor 1)
- PPP1R15A (protein phosphatase 1 regulatory subunit 15A)
- ZNF638 (zinc finger protein 638)
- RPL3 (ribosomal protein L3)
- CTNNAL1 (catenin alpha like 1)
- SRRM2 (serine/arginine repetitive matrix 2)
- TIMP2 (TIMP metallopeptidase inhibitor 2)
- GMDS (GDP-mannose 4,6-dehydratase)
- ADARB1 (adenosine deaminase RNA specific B1)
- MBNL2 (muscleblind like splicing regulator 2)
- ERN1 (endoplasmic reticulum to nucleus signaling 1)
- NAP1L1 (nucleosome assembly protein 1 like 1)
- FHIP1A (FHF complex subunit HOOK interacting protein 1A)
- RABGAP1L (RAB GTPase activating protein 1 like)
- PRELID2 (PRELI domain containing 2)
- CTNND1 (catenin delta 1)
- ESYT2 (extended synaptotagmin 2)
- TPD52 (tumor protein D52)
- SLC2A1 (solute carrier family 2 member 1)
- YWHAG (tyrosine 3-monooxygenase/tryptophan 5-monooxygenase activation protein gamma)
- CCL20 (C-C motif chemokine ligand 20)
- FAM13A (family with sequence similarity 13 member A)
- HOOK2 (hook microtubule tethering protein 2)
- HLA-A (major histocompatibility complex, class I, A)
- KMT2E (lysine methyltransferase 2E (inactive))
- FNIP1 (folliculin interacting protein 1)
- TLN1 (talin 1)

Decreased expression (100):
- APOB (apolipoprotein B)
- FN1 (fibronectin 1)
- SERPINA1 (serpin family A member 1)
- TPT1 (tumor protein, translationally-controlled 1)
- SERPINE1 (serpin family E member 1)
- FNDC3B (fibronectin type III domain containing 3B)
- IGF2 (insulin like growth factor 2)
- LRMDA (leucine rich melanocyte differentiation associated)
- GAPDH (glyceraldehyde-3-phosphate dehydrogenase)
- GPC3 (glypican 3)
- NKD1 (NKD inhibitor of Wnt signaling pathway 1)
- GPC6 (glypican 6)
- EML4 (EMAP like 4)
- GPAM (glycerol-3-phosphate acyltransferase, mitochondrial)
- SLC6A14 (solute carrier family 6 member 14)
- VPS54 (VPS54 subunit of GARP complex)
- ACSL4 (acyl-CoA synthetase long chain family member 4)
- ITGAV (integrin subunit alpha V)
- DLC1 (DLC1 Rho GTPase activating protein)
- C3 (complement C3)
- NPAS2 (neuronal PAS domain protein 2)
- TM4SF1 (transmembrane 4 L six family member 1)
- A2M (alpha-2-macroglobulin)
- CP (ceruloplasmin)
- TRIM26 (tripartite motif containing 26)
- FBF1 (Fas binding factor 1)
- MAML2 (mastermind like transcriptional coactivator 2)
- APOA2 (apolipoprotein A2)
- ELL2 (elongation factor for RNA polymerase II 2)
- STAT1 (signal transducer and activator of transcription 1)
- MBNL3 (muscleblind like splicing regulator 3)
- MRTFA (myocardin related transcription factor A)
- SESTD1 (SEC14 and spectrin domain containing 1)
- UBE2D2 (ubiquitin conjugating enzyme E2 D2)
- GNB1 (G protein subunit beta 1)
- RPS24 (ribosomal protein S24)
- OSMR (oncostatin M receptor)
- EGR1 (early growth response 1)
- ZMYND8 (zinc finger MYND-type containing 8)
- NCOA7 (nuclear receptor coactivator 7)
- PERP (p53 apoptosis effector related to PMP22)
- SOX5 (SRY-box transcription factor 5)
- GDF15 (growth differentiation factor 15)
- BMPR2 (bone morphogenetic protein receptor type 2)
- SOD2 (superoxide dismutase 2)
- DNAH17 (dynein axonemal heavy chain 17)
- HIF1A (hypoxia inducible factor 1 subunit alpha)
- VCL (vinculin)
- HSP90B1 (heat shock protein 90 beta family member 1)
- ZFHX3 (zinc finger homeobox 3)
- MSI2 (musashi RNA binding protein 2)
- ANKRD10 (ankyrin repeat domain 10)
- IER3 (immediate early response 3)
- RAB1A (RAB1A, member RAS oncogene family)
- RPLP0 (ribosomal protein lateral stalk subunit P0)
- TULP4 (TUB like protein 4)
- ARL5A (ARF like GTPase 5A)
- SCD (stearoyl-CoA desaturase)
- TMEM123 (transmembrane protein 123)
- SLC7A1 (solute carrier family 7 member 1)
- RPL11 (ribosomal protein L11)
- RPS6KA3 (ribosomal protein S6 kinase A3)
- RPL34 (ribosomal protein L34)
- ITGB1 (integrin subunit beta 1)
- SORL1 (sortilin related receptor 1)
- ZFAND3 (zinc finger AN1-type containing 3)
- ACSS3 (acyl-CoA synthetase short chain family member 3)
- FARP1 (FERM, ARH/RhoGEF and pleckstrin domain protein 1)
- AHSG (alpha 2-HS glycoprotein)
- TRIO (trio Rho guanine nucleotide exchange factor)
- CPE (carboxypeptidase E)
- RPLP1 (ribosomal protein lateral stalk subunit P1)
- LYZ (lysozyme)
- SNTB1 (syntrophin beta 1)
- RNF213 (ring finger protein 213)
- DDX5 (DEAD-box helicase 5)
- AMBP (alpha-1-microglobulin/bikunin precursor)
- PTCHD4 (patched domain containing 4)
- PATJ (PATJ crumbs cell polarity complex component)
- ABCA5 (ATP binding cassette subfamily A member 5)
- TBL1XR1 (TBL1X/Y related 1)
- RPL35A (ribosomal protein L35a)
- GNAS (GNAS complex locus)
- H3-3B (H3.3 histone B)
- SLC38A1 (solute carrier family 38 member 1)
- GLG1 (golgi glycoprotein 1)
- CAMK2N1 (calcium/calmodulin dependent protein kinase II inhibitor 1)
- DOK6 (docking protein 6)
- ITIH2 (inter-alpha-trypsin inhibitor heavy chain 2)
- LMCD1 (LIM and cysteine rich domains 1)
- PRAG1 (PEAK1 related, kinase-activating pseudokinase 1)
- MAP3K2 (mitogen-activated protein kinase kinase kinase 2)
- RRBP1 (ribosome binding protein 1)
- PTPRM (protein tyrosine phosphatase receptor type M)
- MX2 (MX dynamin like GTPase 2)
- CDH2 (cadherin 2)
- WTAP (WT1 associated protein)
- RAPGEF5 (Rap guanine nucleotide exchange factor 5)
- EHBP1 (EH domain binding protein 1)
- TNFAIP3 (TNF alpha induced protein 3)
